Organism: Homo sapiens
Source: Harmonizome dataset Carcinogenome Chemical Perturbation Carcinogenicity Signatures
Set type: small molecule perturbation
Association: gene-small molecule perturbation associations by differential expression of gene following small molecule perturbation
Measurement: gene expression by L1000 assay

Increased expression (386):
AGR2, POLD4, FHL2, LRP10, UGDH, SERPINE1, DNAJB2, CCDC92, EDEM1, SYNGAP1, CHIC2, STX1A, ITGB5, GLRX, NUCB2, KCTD5, VAT1, GNAI2, S100A4, STXBP2, DYNLT3, DUSP4, MVP, ST6GALNAC2, KLHDC2,
FOXO4, VEGFC, IGF2BP2, GOLGB1, LPGAT1, FAM114A1, IL1B, GFPT1, HERPUD1, IER3, SQOR, PKN1, DUSP6, RAP1GAP, STX4, PINK1, MSRA, MMP1, P4HA2, MAGED1, CDA, KCNK1, CDIPT, IL4R, RSF1,
YIPF3, SKIC2, TGFBI, PLAU, HDLBP, PRAF2, DVL1, SQSTM1, ADGRG1, PDGFA, WDTC1, SH3BGRL3, SLC67A1, IGF1R, CANT1, SPINT2, GOLGA3, PNKP, PLEK2, PYGB, WIPI1, TMEM184B, MYH9, SEC24C, BCL10,
COPB1, ORAI3, KIFC3, ATOSB, CSNK1E, RABGEF1, DRAP1, TRIB1, CAP1, CDCP1, MLLT11, CLTC, RABAC1, AAMDC, FRYL, SFXN3, CALCOCO1, RETREG2, CACFD1, STAMBP, SLC2A10, TM9SF3, GDPD5, TRIOBP, LAMC2,
ACTN4, CALU, QPCT, NT5E, BNIP3L, AXIN1, TWF2, MAGED2, PDXDC1, EPHA2, CUL7, PGM1, GMPPA, OSBPL2, COL4A1, HAGH, GAA, PSMD2, LAMB3, DCBLD2, CAMK2N1, DNASE1L1, GCC2, ITPRID2, MARK4,
PRSS3, MYO5A, IL1A, SEC16A, SERPINB8, VAV3, BSDC1, MPST, TSPAN5, PPARG, HMGCL, F7, EIF2AK3, FURIN, DLGAP4, FOSL1, GABARAP, TSG101, KIF3C, PLEC, WDR44, NIT1, MICAL2, GNB5, TMEM40,
FAM50A, QSOX1, IGFBP1, ATP9A, MAPK3, HGSNAT, CLIP2, MGLL, GALE, ZCCHC24, PORCN, NRIP1, NTM, ATG9A, CTDSP1, STXBP1, VPS9D1, INF2, RAC2, FAM131A, SPRY4, CSRP1, ST3GAL5, S100P, P4HB,
EGR1, ETV5, G0S2, MBOAT2, ITGA5, GRN, CD151, ARFGAP3, SLC27A3, NIPSNAP1, P3H1, SPSB3, ABCG1, USP9X, STK10, ERCC1, PHLDA2, SDC4, MAGEF1, COL17A1, R3HDM2, PTHLH, ZDHHC18, GDI1, FAXDC2,
MLPH, WNT7A, MTMR11, PXDC1, ZMYM2, MACF1, AMIGO2, BHLHE40, TRIB3, NDST2, YIPF2, WIPI2, SNCA, CTSB, ACAP2, ITGA2, EFHD2, COPG1, CHPF2, HBEGF, MKNK2, CD55, HPCAL1, CTNNBIP1, TIAM1,
WBP2, TGFB1I1, TMCC2, BLVRA, ZMIZ1, SLC16A3, EPN2, FGD6, MICAL1, INPPL1, USO1, RAB31, SERPINE2, IER2, SPOCK1, SHC1, FLNB, RNPEPL1, LHPP, RALGDS, NPAS2, KBTBD2, TMEM214, SEC31A, GTF3C1,
CDK7, RNASE4, LCK, NPTN, CYB5R3, RNF187, SUN2, RAB5B, TUFT1, HDAC5, SEC24A, CRELD2, KIF13B, RNF11, EPHB2, NPC1, MAP4K4, MAP1LC3B, PPME1, STN1, RHOG, ABCC3, SERPINB7, MAP4, PLAUR,
ANGPTL4, MMP24OS, KDELR3, CDC34, COL7A1, NDEL1, ARMCX3, JMJD1C, FAM222B, REPS2, PLP2, OS9, SARAF, MBNL2, GPX2, CAMTA2, RCOR1, TFF1, TSPAN13, MFGE8, MYO1E, MKRN1, SORL1, CTSL, MANF,
SPAG16, KRT18, DMTN, CARS1, AMPD3, CLCA2, RRAS, ACADVL, EIF4G3, NRBF2, FNDC4, LTBR, TNFRSF12A, ULBP2, TNFRSF1A, ZNF358, PIGV, IFNGR2, PPP2R5B, TTC3, CHMP2A, LOC114841035, PLCB3, TMEM41B, CD63,
IRF2, LIF, PTK2, CCNG2, MINDY1, INHBA, BAG6, RAB4B, PGAP6, ANG, BCORL1, RHOC, SYT17, TMEM59, EP300, SCRN1, LUZP1, STAP2, TMEM39A, WBP1L, COPB2, LDLRAD4, AVPI1, SULT1A2, PRKAR1A,
TFEB, ELAVL3, PTK2B, HYI, DPYSL2, ZNF750, LRRFIP1, MARF1, IKZF1, GID4, KCTD14, JARID2, PGLS, LDLRAP1, FHOD1, GTPBP2, MYDGF, BAZ2B, KDM6B, ARL14, CD70, MACO1, KIAA0930, TMBIM1, NDRG1,
NAGK, SLC12A8, RHOF, CCPG1, TTC17, SH3BP4, KCTD17, RAB38, PRR36, RAB3GAP1, MAP1B

Decreased expression (802):
CDC45, FABP5, SLC5A6, PSMG1, C1QBP, POLE2, UBE2C, PCNA, STMN1, CDC20, CYCS, TRAP1, MCM3, PSRC1, TSEN2, HAT1, PLK1, CDK1, GINS2, CCNA2, LBR, MCM10, BIRC5, DCK, EZH2,
CDC6, DNTTIP2, CCNB2, ADRB2, MYBL2, TIPIN, PDSS1, OIP5, VRK1, PARP2, TP53, GMNN, POLA2, ELAC2, CD320, RRS1, PRPF4, TSC22D3, AURKB, EXO1, FEN1, TIMM8A, FAIM, SPC25, NLRP2B,
EBNA1BP2, GINS3, DSCC1, PRR15L, KIF20A, CDCA8, CENPN, WDR77, TMEM109, CDCA3, CCNB1, FANCI, EXOSC8, DSN1, ABT1, CHAF1B, CENPM, ERCC6L, POLD1, RFC3, PARPBP, RFC4, HMGB2, SUV39H1, CSTF1,
NCAPH, TEX10, FIRRM, RPP40, THAP11, BRCA1, NUSAP1, SESN1, NOLC1, PAK1IP1, KIF4A, NCAPD2, UCHL5, GTPBP8, ASDURF, BZW2, NUP37, UBR7, RPUSD2, NUP85, MTERF3, LSM5, TOP2A, CENPS-CORT, CCNF,
WDR3, NCAPG2, MAD2L1, NUP93, GTF2A2, CDK4, SLC1A3, HADH, G3BP1, MRTO4, TTC27, TROAP, DBF4, RAD51, POLA1, AURKA, LDHD, GINS1, URB2, BRIX1, POLR2D, DEPDC1, FKBP5, ASTN2, CHEK1,
FASTKD5, PBK, SMC4, MRPL39, MRPL19, THUMPD2, MCMBP, ITGAE, RPP25, METTL18, CCDC59, NFIL3, DUT, CDC25A, TMPO, NAT10, LSM6, TRIP13, MPHOSPH6, TRAIP, KIF15, GEMIN2, POLE3, MRPL35, YKT6,
DLGAP5, NUP133, AUNIP, CCDC86, TUBB6, FOXM1, RUVBL1, FXN, ABCE1, SETMAR, NOP16, INTS12, OXCT1, PARP1, NEIL3, CENPA, TOE1, DERA, ASF1B, CDC7, MCM7, MRPS2, MCM6, DTL, SNRNP40,
SPDL1, DNMT1, BLM, ITGB3BP, WDR12, CDKN3, GINS4, RFC2, CISD1, MRPS16, SRSF7, TPX2, MOCS3, DKC1, PUS1, ILF2, KIF14, PSMC3IP, RAD54L, USP39, PMS1, WDR76, EEF1E1, PSME3, SDHAF3,
GNPDA1, NDC80, SRSF3, RWDD2B, RPIA, EEF2KMT, MRPS17, NOL8, SKA1, WDHD1, NFKBIA, BORA, AK6, TP53RK, NDUFAF4, PRMT5, ADI1, TMEM38B, LMNB1, BCS1L, MRPL46, CHAF1A, EAPP, MCM4, THAP10,
MRPS22, SSB, TK1, ZFP37, TIMM10, ZNF35, IFT56, OXA1L, SCYL3, XPO4, EXOSC9, UNC119B, CSTF2, METTL4, PPIH, WDR73, CCNH, POLR1F, PYDC1, HNRNPF, NDC1, EXOSC2, SNRPE, HSPD1, GTF3C4,
UNG, COA7, MSH2, CUTC, RPA3, DARS2, PALB2, COQ3, MCM5, RRM2, CDT1, CLN6, NIP7, TWNK, AARSD1, CYB5B, OSGEP, ENOPH1, CIAPIN1, RPP30, PNO1, AIMP2, KRT13, VBP1, THOC1,
ANKRD49, DCAF17, DDX39A, ACOD1, USP21, ZDHHC6, LIFR, CCT8, RGS2, ZSCAN5A, TEFM, SAP30, RMI1, TACC3, HSD17B10, TOMM22, TAF5, MEIS1, BCCIP, SUPT16H, LSM3, INTS14, KIF11, HAUS7, EIF4A3,
FANCG, ECM2, PIMREG, SNRPF, HJURP, DDX28, NAE1, GEMIN6, PFAS, NXT1, MRPL34, XRCC6, PALS2, ARHGAP11A, NUP155, SNRPD2, HOXC4, PSMA2, TTK, NEMP1, WARS2, RPF1, RRP9, RRP1B, POLR1G,
POLR2K, RUNDC3B, AIMP1, MYNN, MIS18A, STIMATE, GYG1, TIMELESS, FANCE, WDCP, CENPX, DDX19A, NEK2, TRA2B, TOR3A, PAXIP1, SRMS, TEDC2, TIMM44, ENY2, RRP15, NFYB, RAD54B, JAM2, SNRPA1,
ADPRM, NUP160, LIPT1, NUP54, SHQ1, CENPI, UTP20, DTYMK, ZMYM1, STOML2, DHFR, SNCAIP, CKS1B, USP1, RFC5, CDC25C, UXT, KANSL1, IPO4, RIOK2, PSMB10, ADISSP, TFRC, TUBGCP5, MRPS14,
INSIG1, POLR3B, KIF18B, QTRT2, MYO19, PUS7, METTL16, MAK16, ANXA2, RNASE7, TFAM, CYREN, DNAAF2, CCDC51, MRPL4, VCPKMT, PRMT3, NME1, TCERG1, MED7, MAB21L2, TMX2, SPAG5, TEAD4, PTGES3,
MIS12, PSMA4, EMC8, ZNF83, GART, AP1AR, EIF5, DBI, DHX29, HMGB1, WDR74, NPR2, TRMO, TRDMT1, TDP1, ATAD2, PRPF31, UBIAD1, ZNF589, PRC1, FBXO5, CFAP69, HSPA14, OSGEPL1, SIVA1,
ZFHX4, UMPS, KIF23, CDC23, COIL, MRPS34, TOMM34, GLRX2, QTRT1, MRPL11, YEATS4, ANAPC1, ZNF180, PRMT7, TRIAP1, CETN3, DNAJC8, NUP62, FAT4, PRR3, NCAPD3, RBL1, BPHL, NSF, SLIRP,
ASF1A, DHX9, ABCF2, AP3M2, SGK1, RAD51C, SDHD, POLD2, TMEM100, NOP56, CFAP20, RFWD3, MCAT, GET3, METTL13, POLR1E, ICE2, ZNF669, UCK2, HMMR, SLC35B1, KIF18A, CPSF7, BCAS2, DHX8,
MPHOSPH10, DHX35, INTS7, NSUN3, TYW2, HSPE1, TBP, LPL, IFIT5, BARD1, TMEM126B, SS18L2, KAT2A, METTL17, RACGAP1, METTL8, DLAT, CNOT9, ZNF473, SLC2A8, CSE1L, ZNHIT2, ACOT2, LRIG1, PSMD6,
BTG3, SFMBT1, POLR3F, GLOD4, PDF, TRMT61B, ABI3BP, GEMIN4, CYP20A1, GPN3, DEK, STIL, PEX3, LSM2, INCENP, TBPL1, AK8, SPPL2A, LOC128966622, ATG3, UTP14A, CEP192, NUP42, ZBTB32, MOCS2,
LIAS, AGPAT5, RABEPK, FAM216A, DNA2, SARS2, ATP5MC1, LUM, MAGOHB, HNRNPM, DCLRE1A, LAMP5, WBP11, ASPM, RIOX2, CWF19L1, AFG2B, TRAPPC2L, CIRBP, DPH2, SMU1, ATRIP, PRPSAP2, PSMA3, RIPPLY2-CYB5R4,
HERC5, AEN, FANCC, MTA2, HNRNPAB, KIAA0586, ZNF322, HSPA8, RAD51AP1, ZWILCH, CBX3, NCS1, SRSF2, BNIP1, VPS45, MYZAP, DCLRE1B, NUTF2, ZWINT, GNL3, TRIM68, MRM3, MTHFSD, SLC9A8, KIFC1,
MRPS11, TRMU, HDAC2, HTR2C, ELP4, GABPA, RPL39L, PNPO, TRIM39-RPP21, PCLAF, LSM12, ANP32E, PPRC1, GCFC2, RPL26L1, BRCC3, ANGPT1, MAP7D3, PPIC, TGIF2, RAN, MAIP1, UQCRFS1, PGAM4, KANSL2,
NLE1, FASTKD3, IFT22, GIN1, BIRC3, GGCT, ANP32A, THRAP3, AIFM1, RRM1, CDKAL1, NCBP1, HOXA11, SPOUT1, TMEM11, ACTR5, MTERF4, TIMM8B, POP7, CEP55, NUP107, DCTPP1, THOC6, WRAP53, SLC25A2,
ECD, THADA, DONSON, APEX1, NPL, NUFIP1, PLSCR1, SLC7A6, DUS4L, NDUFAF1, PGRMC1, NUDT1, MRPL12, FASTKD1, NOL11, RABL6, RIC8B, LYRM2, OXLD1, DNM1L, SAXO6, CEP76, WDR18, IFRD2, NUDT15,
FASN, TMEM33, GTF2E1, TACO1, CASP8AP2, BANF1, NUP205, COX11, EXOSC5, RBM14-RBM4, NR1H2, TAF11, ALG5, UBXN8, PAGR1, PTCD2, DPM1, RIDA, PIK3R3, EIF2S1, ZNF16, NSDHL, LINS1, ZSCAN12, DDX49,
HTD2, LRRN3, ZNHIT3, PUS3, XPA, AASDHPPT, QRSL1, ZNF232, SNX2, PLK4, CCP110, SRSF10, IFNGR1, PROSER1, CCNJ, ZCCHC10, YJU2, CACYBP, NDUFB3, LYSET, SPG21, HS6ST1, CRY1, SF3A3, THAP1,
ZNF134, MEPCE, NDUFA6, ABCA3, MELK, DNAJC2, PENK, NSD2, TMEM267, MYC, EDC3, POP5, PRCC, GPR19, IKZF5, SYNCRIP, ISOC1, CHRNA5, POLR3K, CENPQ, KARS1, MED28, ORC5, ANAPC10, SYNJ2BP,
COL3A1, SETD6, ARMC6, INTS5, LARP7, MED21, INTS13, MKI67, MDN1, SNRPD3, SNRPC, ACYP1, TBCC, SIRAL2, CERS1, ATP5PB, TMEM177, PTTG1, TMEM120B, EBAG9, COQ7, KNTC1, SNRPG, MKKS, UBE2G2,
NASP, ENTR1, RIBC2, PPP2R3C, MRFAP1L1, GALP, LCMT2, ZNF197, NAMPT, FHL5, LIN9, MEIS2, DNAJC7, ORC6, GTPBP3, SLN, ZC3HAV1, SMAD9, TTI2, POLK, MTPAP, PHOX2B, MFAP4, SMARCE1, SMN2,
METAP2, ORC3, DHX57, COPS3, ESF1, ZNF783, SCG2, UIMC1, HSPBP1, NFKBIB, FASTKD4, DBR1, NUDT2, CLPX, ZBTB24, TFDP1, WDR43, ELAVL1, MRPS27, POLG2, ZNF551, PRIM2, EIF2B3, ERI2, HMGN4,
GTF2A1, SLC15A3

Gene list: CRCGN016_MCF10A.WT.HP_24H:L23
hydroxyprogesterone caproate 33.26 um perturbation at 24 h in MCF10A.WT.HP (Carcinogenome)
